# Tagged structures summary, PMC5638588 (Table1)

Organism: Homo sapiens
Source: Enrichr library Table Mining of CRISPR Studies
Set type: hits from tables of published CRISPR screens

Genes (10):
ACTB, DSP, FBL, LMNB1, MYH10, PXN, SEC61B, TJP1, TOMM20, TUBA1B

Study: PMC5638588
